# Genes Up-Regulated In Sst/Npy-expressing Interneurons Of HD Patients Vs Control PMID32681824

Organism: Homo sapiens
Source: Enrichr library HDSigDB Human 2021
Set type: gene signatures collected for Huntington's disease research
Resource: https://www.hdinhd.org/

Genes (398):
TMTC2 PTOV1 ADAMTS17 ABCA2 CHRNA7 CHST15 SGK3 FNBP1 WBP1L DNAH9 RAB37 LENG8 KIFC2 MAML2 HDAC10 GRID1 MINDY1 KDM2A ADCY8 ASIC2 BCAS1 NACA KIRREL3 MT-ATP6 MT-ND4
PAPPA TBC1D24 CACNG8 DENND5A RPL28 PTK7 DHRSX ZBTB46 CASTOR3P CACNG2 SLCO1A2 PARD3B CAMK1D ZFHX3 THRA DPP10 TMEM132E RABL6 ERBB4 SLC27A6 BRF1 SHROOM4 ZC3H3 PAIP2 STK32B
GNG7 CCK SLC6A8 SLC30A10 EPHB2 MAP3K8 TMOD1 MID1 ELN ZNF608 IL1RAPL1 PLD5 ADAMTSL3 RGS6 ARPP21 STAB1 OLFM2 PEX5L ZFR2 NPAS2 REEP2 DDR1 CDK19 SMARCA4 PARVA
DOCK5 LDB2 BRD4 LPP AEBP1 INF2 ZFPM2 SPACA6 CNTN5 WASH6P KCNT2 DPP7 MBP MT-CO1 MT-CO2 LRIG1 TAPBP AKAP13 CPNE2 NPAS1 SIPA1L3 WDR18 SPINDOC CERCAM INSR
PRRC2C SGK1 SLC25A23 MT-ATP8 DBN1 C8orf44-SGK3 AHDC1 CLIC4 CHST11 ARAP1 MT-ND2 VASH1 RGS9 KANK1 MYRF SEZ6L CASKIN1 CDH20 UHRF2 PTPRK TRABD INSIG1 FCHO1 RFC3 GABRB2
SDK1 LINGO1 ZNF536 MT-ND5 WASH4P CLIP2 SLIT2 ASIC4 DYSF CHD3 EPB41L1 COL26A1 RRP7BP NDST3 RHBDD2 ARHGAP6 RRP7A SEZ6 LGI4 CHD7 BEGAIN HACL2 GFAP ACOT11 RBFOX3
SLC1A3 ZMIZ1 NDUFS7 WASH2P LY6E HBP1 ZFHX4 PNKP CYBC1 NFIA KCNQ2 GREB1L THSD7B INO80D ARNT2 CALB2 PKD1 BCAN VAV3 TMEM59L MAP1A MEGF10 SGTA QRICH2 GLIS1
SUMF2 CREB5 ADARB2 SYT7 RAPGEF3 PFKL CHRFAM7A ZNF318 CHD5 PLXNB1 NDUFS2 GAD2 KBTBD7 FKBP5 EXTL3 SYT12 KIRREL1 CAMK2A VWC2 FBXO16 GRIK1 CPLX2 DHFR2 LMTK3 CLMN
RGS12 BCOR CNN3 ELFN2 DRC11 KIF3C PTPRE RPS27 ALDH1L1 KCNJ3 NPAS3 INTS1 GABRG3 RANBP3L ZBTB16 RNF144A GIT1 LRMDA GRIN1 ODAD4 MIB1 IL17D FBXL19 HTR2C ZMAT4
LMTK1 P2RX7 AP1S2 GPR137B TSHZ2 MACROD1 HIF3A LZTS3 HEPACAM YPEL2 NCALD MOBP ARG2 ST6GALNAC3 GLIS3 ARHGAP42 VWC2L SYNJ2 MMS19 NCKAP5 FLRT1 CHMP1A PHF20 SAP25 KITLG
TECPR2 CADPS2 GNA11 NIPSNAP1 CASTOR2 SHC2 EGFR ADGRB2 GSN YJEFN3 RAB11FIP3 UNC13C CSGALNACT1 PRAF2 FBXO42 CC2D1A NDRG2 PIK3R1 PLCG2 USP4 SLC26A3 WASHC1 MT-CYB SLC5A11 CTBP2
RYR1 SGCZ FGFR2 SMIM14 CERS4 P3H4 ADGRL1 PKIG DNM1 SCN1B INPP5D MAPK8IP1 SCD GON4L TPPP NFIC ADCY9 BAIAP2 SFMBT2 KCNIP4 TBL1X MT-ND4L YY1AP1 NR2E1 LAMA3
SHISA6 TLE2 PLEKHG1 CDK5RAP2 TF TLL1 MAPK8IP2 GNA12 CNTN3 TTC12 VSIG10 PIP4K2A ZFYVE28 CADM1 ARHGEF2 DHFR ST18 SLC44A1 LUC7L NFIX AMER3 FBXO36 CDH4 SORCS3 DIRAS2
CDK6 GPC1 NXN EYA1 TRHDE ZER1 SLC9A1 ZEB2 PHLDB1 MT-CO3 SELENOP MARF1 RNF220 TTF2 SYN3 RFX2 DCAKD GSE1 MSH2 LMNA PCSK5 ANO4 NKAIN1 ACAP3 STK32C
WASH3P LRFN2 PROX1 ARHGAP23 DNAJC11 NDRG3 DOCK10 COL19A1 RPS6KA4 KCNQ5 ST8SIA5 SORCS1 DOCK1 DENND2A HS6ST2 NDRG1 MEIS2 PBX3 CXCL14 TRPM3 SPP1 SLITRK4 PDZRN3 SRRM1 RASGEF1B
NRP1 RBFOX1 BRSK1 MT-ND1 CYTH1 AKAP8L ABI3BP ZNF346 LRP1 AP2A2 PDK1 DAG1 GNG3 NCDN FRMPD3 SYT17 CLPX TBL1Y HSPA1B TRIP4 BTBD2 MT-ND3 SRRM3

Study: PMID:32681824
